Organism: Homo sapiens
Source: Enrichr library LINCS L1000 Chem Pert
Set type: genes differentially expressed after treatment with a drug or compound
Resource: https://clue.io/

Up-regulated or higher (118):
ABI2, ACAA2, ACOX1, ACTN1, ACTN2, ADIPOR1, AFM, AHCYL2, ALAS1, ALDH1L1, ANGPTL2, ANK1, ANXA2P1, ANXA2P2, AOC3, APBA1, APMAP, APOE, ARHGAP11A, ARHGEF18, ATF7IP, BABAM2, BAX, BCL7C, BIN3,
BIN3-IT1, BIRC2, BMP3, CACNA1D, CADM3, CAPG, CAPN10, CAPN9, CASP1, CASQ2, CCDC144A, CCNA1, CCNA2, CCND2, CDC20, CDKN2A, CDO1, CDS2, CEBPD, CEP85, CLEC4A, COPS7B, COPS8, CRH, CRISP1,
CTAGE11P, DCAF11, DCAF6, DDX31, DDX52, DECR2, DHRS12, DST, EI24, EIF3A, ELK1, EMG1, ENDOU, ETV2, FAM182B, FZD9, GCLC, GHR, GNAI3, GOLGA1, GRK5, GRM1, GSDME, GTF2H3, GTPBP8,
HLA-DRA, HMGXB4, HMOX2, HOXC5, HSPH1, IDH3B, IDUA, IGHM, IGSF9B, IL13RA1, INPP5D, ITGB5, ITGB6, JAG2, KBTBD11, KIAA0753, LHX3, LMO4, MBNL2, NEU2, NOTCH1, NPAS1, NR2E3, NRF1, PLS1,
PTK2B, PTPRC, RELB, RPAIN, RTN3, SDHAF3, SMC1A, SPAG7, SPRED2, STK10, TFEB, TJP1, TRIM2, VCAM1, XK, ZNF451, ZNF821, ZSCAN32

Down-regulated or lower (135):
- CR2 (complement C3d receptor 2)
- ALX3 (ALX homeobox 3)
- DUSP4 (dual specificity phosphatase 4)
- DSCC1 (DNA replication and sister chromatid cohesion 1)
- ZDHHC6 (zDHHC palmitoyltransferase 6)
- CLCNKB (chloride voltage-gated channel Kb)
- FKBP1A (FKBP prolyl isomerase 1A)
- KHDC4 (KH domain containing 4, pre-mRNA splicing factor)
- CABIN1 (calcineurin binding protein 1)
- CAP2 (cyclase associated actin cytoskeleton regulatory protein 2)
- AGER (advanced glycosylation end-product specific receptor)
- ADGRB1 (adhesion G protein-coupled receptor B1)
- IKBKE (inhibitor of nuclear factor kappa B kinase subunit epsilon)
- VPS72 (vacuolar protein sorting 72 homolog)
- ACKR1 (atypical chemokine receptor 1 (Duffy blood group))
- CCNH (cyclin H)
- BRD3 (bromodomain containing 3)
- SHB (SH2 domain containing adaptor protein B)
- ADGRE3 (adhesion G protein-coupled receptor E3)
- TSPAN4 (tetraspanin 4)
- CDV3 (CDV3 homolog)
- ZNF232 (zinc finger protein 232)
- SH3BP5 (SH3 domain binding protein 5)
- CMKLR1 (chemerin chemokine-like receptor 1)
- CHRNA4 (cholinergic receptor nicotinic alpha 4 subunit)
- AIF1 (allograft inflammatory factor 1)
- SESN1 (sestrin 1)
- FGFR2 (fibroblast growth factor receptor 2)
- DICER1 (dicer 1, ribonuclease III)
- ATXN7L1 (ataxin 7 like 1)
- APEH (acylaminoacyl-peptide hydrolase)
- TXNL4B (thioredoxin like 4B)
- NCK2 (NCK adaptor protein 2)
- GAS2 (growth arrest specific 2)
- HEMK1 (HemK methyltransferase 1, mitochondrial release factors N(5)-glutamine)
- CLIC3 (CLIC family member 3)
- HINT1 (histidine triad nucleotide binding protein 1)
- DOP1A (DOP1 leucine zipper like protein A)
- RB1 (RB transcriptional corepressor 1)
- CDC42EP4 (CDC42 effector protein 4)
- CDX1 (caudal type homeobox 1)
- TSPAN3 (tetraspanin 3)
- CTRB2 (chymotrypsinogen B2)
- UBE3B (ubiquitin protein ligase E3B)
- NUP133 (nucleoporin 133)
- BUB1B (BUB1 mitotic checkpoint serine/threonine kinase B)
- TNIP1 (TNFAIP3 interacting protein 1)
- NOS3 (nitric oxide synthase 3)
- COA1 (cytochrome c oxidase assembly factor 1)
- SOX11 (SRY-box transcription factor 11)
- ATP8B4 (ATPase phospholipid transporting 8B4 (putative))
- DHX29 (DExH-box helicase 29)
- ASMT (acetylserotonin O-methyltransferase)
- H3C8 (H3 clustered histone 8)
- FBLN2 (fibulin 2)
- ANO10 (anoctamin 10)
- FPGT (fucose-1-phosphate guanylyltransferase)
- DNAAF2 (dynein axonemal assembly factor 2)
- NPC1 (NPC intracellular cholesterol transporter 1)
- ANXA5 (annexin A5)
- AKR1C1 (aldo-keto reductase family 1 member C1)
- RBM15B (RNA binding motif protein 15B)
- HILPDA (hypoxia inducible lipid droplet associated)
- HLA-DRA (major histocompatibility complex, class II, DR alpha)
- MNAT1 (MNAT1 component of CDK activating kinase)
- ASGR1 (asialoglycoprotein receptor 1)
- DDX3X (DEAD-box helicase 3 X-linked)
- FXYD7 (FXYD domain containing ion transport regulator 7)
- CHD9 (chromodomain helicase DNA binding protein 9)
- H3C11 (H3 clustered histone 11)
- CDHR1 (cadherin related family member 1)
- AASDHPPT (aminoadipate-semialdehyde dehydrogenase-phosphopantetheinyl transferase)
- CEP57 (centrosomal protein 57)
- AMH (anti-Mullerian hormone)
- CIAPIN1 (cytokine induced apoptosis inhibitor 1)
- FBXW4P1 (F-box and WD repeat domain containing 4 pseudogene 1)
- CD6 (CD6 molecule)
- BZW1 (basic leucine zipper and W2 domains 1)
- GABRA4 (gamma-aminobutyric acid type A receptor subunit alpha4)
- DDOST (dolichyl-diphosphooligosaccharide--protein glycosyltransferase non-catalytic subunit)
- UBE2L6 (ubiquitin conjugating enzyme E2 L6)
- AKR7A3 (aldo-keto reductase family 7 member A3)
- CHERP (calcium homeostasis endoplasmic reticulum protein)
- ACVR1B (activin A receptor type 1B)
- ADCY1 (adenylate cyclase 1)
- MVB12B (multivesicular body subunit 12B)
- WNT6 (Wnt family member 6)
- C7 (complement C7)
- LDAH (lipid droplet associated hydrolase)
- DDR1 (discoidin domain receptor tyrosine kinase 1)
- EPHA3 (EPH receptor A3)
- ACTR5 (actin related protein 5)
- ZC2HC1C (zinc finger C2HC-type containing 1C)
- RBM48 (RNA binding motif protein 48)
- MYO1F (myosin IF)
- BAHD1 (bromo adjacent homology domain containing 1)
- ABHD2 (abhydrolase domain containing 2, acylglycerol lipase)
- EXTL3 (exostosin like glycosyltransferase 3)
- LINC00652 (long independently transcribed non-coding RNA 652)
- HSF1 (heat shock transcription factor 1)
- ARHGAP25 (Rho GTPase activating protein 25)
- CHL1 (cell adhesion molecule L1 like)
- GZMB (granzyme B)
- DMD (dystrophin)
- FAM13A (family with sequence similarity 13 member A)
- CROCC (ciliary rootlet coiled-coil, rootletin)
- EPS8L2 (EPS8 signaling adaptor L2)
- CDT1 (chromatin licensing and DNA replication factor 1)
- NIPSNAP2 (nipsnap homolog 2)
- DPP6 (dipeptidyl peptidase like 6)
- CYLD (CYLD lysine 63 deubiquitinase)
- GPR161 (G protein-coupled receptor 161)
- ZBTB3 (zinc finger and BTB domain containing 3)
- C8A (complement C8 alpha chain)
- NUDT21 (nudix hydrolase 21)
- EED (embryonic ectoderm development)
- NIPSNAP1 (nipsnap homolog 1)
- ABHD17A (abhydrolase domain containing 17A, depalmitoylase)
- VCAN (versican)
- TUBB6 (tubulin beta 6 class V)
- HTATSF1 (HIV-1 Tat specific factor 1)
- DPF2 (double PHD fingers 2)
- CAB39 (calcium binding protein 39)
- DCAF8 (DDB1 and CUL4 associated factor 8)
- TRIB1 (tribbles pseudokinase 1)
- URI1 (URI1 prefoldin like chaperone)
- EXOSC4 (exosome component 4)
- AQP9 (aquaporin 9)
- AURKA (aurora kinase A)
- ADCY2 (adenylate cyclase 2)
- ALDH4A1 (aldehyde dehydrogenase 4 family member A1)
- MAB21L4 (mab-21 like 4)
- ATRX (ATRX chromatin remodeler)
- FBXO9 (F-box protein 9)
- COL4A3 (collagen type IV alpha 3 chain)

Gene list: CPC006 HT29 24H-hdac6 inhibitor isox-10.0
